CRCGN009_HEPG2_24H:B04
Homo sapiens, Harmonizome dataset Carcinogenome Chemical Perturbation Carcinogenicity Signatures

DMSO perturbation at 24 h in HEPG2 (Carcinogenome)

Set type: small molecule perturbation
Association: gene-small molecule perturbation associations by differential expression of gene following small molecule perturbation
Measurement: gene expression by L1000 assay

Increased expression (49):
CYCS, HERC6, RPP38, NUDT9, SMARCD2, MYLK, BACE2, ADGRE5, PPP1R13B, LPAR2, ADRB2, HSPA1A, CCNA1, CIAO3, MAP7, GPER1, PPARG, DIPK1A, RELB, ICAM1, MLLT11, LAGE3, INPP4B, MEF2C, HLA-DMA,
CNPY3, OAS3, PLSCR3, DENND2D, KCNK1, TATDN2, NOTCH1, HOXA10, POLE2, SCRN1, POGLUT1, DDX60, WNT10B, RIGI, LSR, IFIT1, NOSIP, ANO1, MX1, OAS2, MX2, NSUN5, PAF1, OAS1

Decreased expression (36):
- TRIB3 (tribbles pseudokinase 3)
- HERPUD1 (homocysteine inducible ER protein with ubiquitin like domain 1)
- CDC25B (cell division cycle 25B)
- CCNB2 (cyclin B2)
- PPP2R3C (protein phosphatase 2 regulatory subunit B''gamma)
- RAI14 (retinoic acid induced 14)
- INPP1 (inositol polyphosphate-1-phosphatase)
- TLR4 (toll like receptor 4)
- ABL1 (ABL proto-oncogene 1, non-receptor tyrosine kinase)
- EGF (epidermal growth factor)
- MAP4K4 (mitogen-activated protein kinase kinase kinase kinase 4)
- YTHDF1 (YTH N6-methyladenosine RNA binding protein F1)
- CNDP2 (carnosine dipeptidase 2)
- PCK2 (phosphoenolpyruvate carboxykinase 2, mitochondrial)
- ENOPH1 (enolase-phosphatase 1)
- FBXO7 (F-box protein 7)
- PKIG (cAMP-dependent protein kinase inhibitor gamma)
- HSD17B11 (hydroxysteroid 17-beta dehydrogenase 11)
- GTPBP8 (GTP binding protein 8)
- PLEKHJ1 (pleckstrin homology domain containing J1)
- CCDC86 (coiled-coil domain containing 86)
- PCNA (proliferating cell nuclear antigen)
- DCK (deoxycytidine kinase)
- DNTTIP2 (deoxynucleotidyltransferase terminal interacting protein 2)
- YME1L1 (YME1 like 1 ATPase)
- TLCD3A (TLC domain containing 3A)
- RNF167 (ring finger protein 167)
- TRAP1 (TNF receptor associated protein 1)
- DHRS7 (dehydrogenase/reductase 7)
- CRYL1 (crystallin lambda 1)
- CBR1 (carbonyl reductase 1)
- MPC2 (mitochondrial pyruvate carrier 2)
- DUSP11 (dual specificity phosphatase 11)
- ITGB1BP1 (integrin subunit beta 1 binding protein 1)
- PKD2L1 (polycystin 2 like 1, transient receptor potential cation channel)
- TICAM1 (TIR domain containing adaptor molecule 1)
